LJP007 A549 24H-INK-128-0.12
Homo sapiens, Enrichr library LINCS L1000 Chem Pert

Set type: genes differentially expressed after treatment with a drug or compound
Resource: https://clue.io/

Up-regulated or higher (50):
- NT5E (5'-nucleotidase ecto)
- SERPINE1 (serpin family E member 1)
- SDC4 (syndecan 4)
- PGLS (6-phosphogluconolactonase)
- TM4SF1 (transmembrane 4 L six family member 1)
- IL18 (interleukin 18)
- SPATA20 (spermatogenesis associated 20)
- NAV2 (neuron navigator 2)
- GAB2 (GRB2 associated binding protein 2)
- PNRC1 (proline rich nuclear receptor coactivator 1)
- FBXO21 (F-box protein 21)
- ORAI3 (ORAI calcium release-activated calcium modulator 3)
- CAV2 (caveolin 2)
- MAFF (MAF bZIP transcription factor F)
- GSN (gelsolin)
- RHOF (ras homolog family member F, filopodia associated)
- NOP53 (NOP53 ribosome biogenesis factor)
- CAV1 (caveolin 1)
- SULT1C2 (sulfotransferase family 1C member 2)
- TP53 (tumor protein p53)
- MGLL (monoglyceride lipase)
- CIRBP (cold inducible RNA binding protein)
- CD55 (CD55 molecule (Cromer blood group))
- PDLIM1 (PDZ and LIM domain 1)
- DUSP5 (dual specificity phosphatase 5)
- DUSP4 (dual specificity phosphatase 4)
- LAMC2 (laminin subunit gamma 2)
- ZNF277 (zinc finger protein 277)
- IGBP1 (immunoglobulin binding protein 1)
- NPC1 (NPC intracellular cholesterol transporter 1)
- TM4SF4 (transmembrane 4 L six family member 4)
- HLA-E (major histocompatibility complex, class I, E)
- KDM5D (lysine demethylase 5D)
- GALC (galactosylceramidase)
- LXN (latexin)
- TNFAIP2 (TNF alpha induced protein 2)
- ANXA4 (annexin A4)
- GRN (granulin precursor)
- ETHE1 (ETHE1 persulfide dioxygenase)
- CTSD (cathepsin D)
- MT1X (metallothionein 1X)
- KLF13 (KLF transcription factor 13)
- NCOR2 (nuclear receptor corepressor 2)
- MT1E (metallothionein 1E)
- VAT1 (vesicle amine transport 1)
- PLAU (plasminogen activator, urokinase)
- PPL (periplakin)
- DDX3Y (DEAD-box helicase 3 Y-linked)
- AHNAK2 (AHNAK nucleoprotein 2)
- IRS1 (insulin receptor substrate 1)

Down-regulated or lower (50):
- LMNB1 (lamin B1)
- CCND3 (cyclin D3)
- GINS1 (GINS complex subunit 1)
- CSRP2 (cysteine and glycine rich protein 2)
- HSPA14 (heat shock protein family A (Hsp70) member 14)
- MARS1 (methionyl-tRNA synthetase 1)
- FEN1 (flap structure-specific endonuclease 1)
- GGH (gamma-glutamyl hydrolase)
- DHFR (dihydrofolate reductase)
- CENPN (centromere protein N)
- MCM4 (minichromosome maintenance complex component 4)
- TK1 (thymidine kinase 1)
- MELK (maternal embryonic leucine zipper kinase)
- DDIT4 (DNA damage inducible transcript 4)
- LEF1 (lymphoid enhancer binding factor 1)
- MCAM (melanoma cell adhesion molecule)
- OIP5 (Opa interacting protein 5)
- DBF4 (DBF4-CDC7 kinase regulatory subunit)
- DTL (denticleless E3 ubiquitin protein ligase adapter)
- ISL1 (ISL LIM homeobox 1)
- MCM10 (minichromosome maintenance 10 replication initiation factor)
- RFC2 (replication factor C subunit 2)
- KIF20A (kinesin family member 20A)
- TMPO (thymopoietin)
- ASF1B (anti-silencing function 1B histone chaperone)
- RFC5 (replication factor C subunit 5)
- KIF18B (kinesin family member 18B)
- RAD51 (RAD51 recombinase)
- PSPH (phosphoserine phosphatase)
- BRCA1 (BRCA1 DNA repair associated)
- SKP2 (S-phase kinase associated protein 2)
- MAD2L1 (mitotic arrest deficient 2 like 1)
- CDK1 (cyclin dependent kinase 1)
- DSCC1 (DNA replication and sister chromatid cohesion 1)
- TRIP13 (thyroid hormone receptor interactor 13)
- GINS2 (GINS complex subunit 2)
- PPP1R3C (protein phosphatase 1 regulatory subunit 3C)
- ATAD2 (ATPase family AAA domain containing 2)
- MGP (matrix Gla protein)
- CENPU (centromere protein U)
- SLC15A2 (solute carrier family 15 member 2)
- SPARC (secreted protein acidic and cysteine rich)
- CDC25A (cell division cycle 25A)
- RAD51AP1 (RAD51 associated protein 1)
- TUBG1 (tubulin gamma 1)
- TIMELESS (timeless circadian regulator)
- CDC6 (cell division cycle 6)
- HAT1 (histone acetyltransferase 1)
- AURKA (aurora kinase A)
- RFC3 (replication factor C subunit 3)
